MCF7 VANDETANIB 100NM 24H
Homo sapiens, Enrichr library Sciplex Drug Perturbation Signatures 2025

Set type: genes differentially expressed after treatment with a drug or compound
Resource: https://jaspar.elixir.no/

Up-regulated or higher (498):
ABCC5, ABHD17C, ACBD3, ACSL3, ADAMTS19, ADCY1, ADIPOR1, ADIPOR2, AFDN, AFF4, AHNAK, AKAP13, AKAP9, ALCAM, ALKBH5, AMZ1, ANKRD11, ANKRD12, AP2A2, AP4E1, ARHGAP24, ARID1A, ARID2, ARMC9, ARMCX3,
ARSD, ARSG, ARTN, ASPSCR1, ATAD2B, ATMIN, ATP11C, ATP5F1C, ATP5MC3, ATRNL1, ATRX, BABAM2, BAZ2B, BBX, BCAS1, BCAS3, BCAS4, BCL9L, BLTP1, BOLA1, BPTF, BRAF, BRWD1, CA2, CALCR,
CALR, CAMLG, CAND1, CAPNS1, CAV1, CBX4, CC2D1A, CCDC125, CCDC137, CCDC57, CCNT1, CCNYL1, CD9, CDK6, CDS2, CDV3, CELSR2, CEMIP2, CERS2, CERT1, CHST15, CLIC3, CNKSR3, CNNM2, COA1,
COG7, COIL, COL12A1, COL21A1, COMMD1, COQ10B, COX6A1, COX7A2, CPLANE1, CPNE3, CRABP2, CRADD, CREBBP, CRKL, CSAD, CSNK1G3, CST3, CSTPP1, CTIF, CXXC5, CYB5D2, CYTH1, DBI, DCAF7, DDAH1,
DDB1, DDX42, DDX5, DDX6, DENND4A, DENND4C, DEPTOR, DHCR7, DIAPH2, DNAAF5, DOCK1, DOCK6, DPY30, DST, DSTYK, DYM, DYNLL2, EEF2, EIF2AK1, EIF4G2, ELAPOR1, ELOB, ELOVL2, ELP2, EML1,
ENPEP, ENSA, ENTREP1, EPB41L1, EPB41L5, EPHA6, EPHA7, EPS15, ERBB3, ERBB4, ERCC3, ERGIC1, ESCO1, ESR1, ETF1, EVL, EXOSC10, FAF1, FAM13B, FANCC, FBXW2, FBXW4, FCHSD2, FHIT, FIGN,
FLNB, FOXN3, FOXP1, FREM2, FRMD4A, FZR1, GABARAPL2, GABPB1, GAN, GATA3, GIGYF1, GLCCI1, GLG1, GNGT1, GOLGA2, GOLGA4, GOLGB1, GOLPH3, GPC6, GPR137C, GRB2, GREB1, GRHL2, GRID1, GRIK5,
GSK3B, GSTK1, GSTM3, GYS1, H3-3B, H3C4, HDGF, HDLBP, HERC4, HIF1A, HMCN1, HMGB2, HNRNPUL1, HOOK3, HS2ST1, HS3ST3A1, HSPA9, HSPB1, HUWE1, ICA1, IER3, IGFBP4, IGFBP5, IKZF2, INHBA,
INSIG1, INVS, IREB2, IRS1, IST1, ITGB5, ITPRID2, JAK1, JAK2, KANTR, KAT6A, KAT6B, KAT7, KATNIP, KAZN, KBTBD2, KCNK6, KCTD20, KDM4A, KEAP1, KIAA0319L, KIF13A, KIF21A, KLHL4, KRT18,
KRT19, KRT8, LAMP2, LARGE1, LGALS3, LLGL2, LMBR1, LMNA, LNPK, LOXL2, LPCAT1, LPGAT1, LRPAP1, LRRC28, LRRFIP2, LUC7L3, LURAP1L, LYST, MACROD2, MALRD1, MAN1A1, MAN2A1, MAP3K3, MAPKAPK5, MAVS,
MB21D2, MBOAT1, MCCC1, MDGA2, MDK, MECOM, MED13L, MEIS1, MEPCE, MIA3, MIMS2, MIPOL1, MLPH, MPHOSPH8, MPHOSPH9, MPP7, MRPL13, MRPL9, MTDH, MTMR4, MYCBP2, MYO5A, MYO9A, NAALADL2, NBEAL2,
NCAM2, NCKAP5, NDRG3, NHSL1, NMD3, NOL9, NOS1AP, NPEPPS, NPNT, NPY1R, NR2F2, NR4A1, NRCAM, NRDC, NRG3, NUCB2, NUCKS1, NXNL2, OGA, OLA1, OSBPL10, OSBPL8, PABPC1, PAN3, PARD3B,
PARP4, PCCA, PCED1B, PCMTD1, PEX11A, PGR, PHF3, PHIP, PI4KA, PICALM, PIGX, PIK3R1, PIP5K1A, PKIB, PKN2, PLEC, PLOD2, PLXDC2, PLXND1, PPDPF, PPIC, PPP1CA, PPP1R15B, PPP2R5E, PRDX1,
PREX1, PRKAR1A, PRKCE, PRKCH, PRXL2A, PTBP3, PTMA, PTMS, PTPN6, PUM2, PXDN, PYGB, QRICH1, R3HCC1L, RAB10, RAB3D, RABEP1, RALGAPA1, RBL2, RBM26, RBM33, RCAN2, RDX, RERE, RGS6,
RHOBTB3, RMDN1, RNASE12, RNF115, RNF13, RNF150, RNF167, RNF19A, ROCK2, RPL18, RPL3, RPL7A, RPLP0, RPRD2, RPS21, RPS23, RTF1, RTRAF, RYK, SACK1B, SASH1, SBK1, SBNO1, SCRN1, SCUBE2,
SDK1, SEL1L, SELENBP1, SELENOI, SEMA3C, SEPTIN7, SETD1B, SF3B2, SFXN2, SH3BP5, SH3GLB2, SH3YL1, SHISA9, SIAH2, SIL1, SLC16A7, SLC24A3, SLC25A24, SLC25A25, SLC25A30, SLC25A36, SLC26A2, SLC38A1, SLC38A2, SLC38A6,
SLC39A6, SLC4A10, SLCO3A1, SLK, SMARCA5, SMARCC1, SMARCC2, SMARCD2, SMIM14, SNX29, SP3, SPDEF, SPTAN1, SPTSSB, SQLE, SREBF2, SSB, SSH1, SSH2, SSR1, STAM2, STARD10, STARD13, STC1, STC2,
STOX2, STXBP5, SUCLA2, SUCO, SUMF1, SUZ12, SYCP2, SYNE2, TACSTD2, TARS2, TBC1D1, TBC1D30, TCEAL4, TENM3, TENT4B, TEX14, TFAP2C, TFPI, THRB, TM7SF2, TMCC1, TMEM117, TMEM120B, TMEM164, TMEM258,
TMEM64, TMTC1, TMTC2, TNRC6A, TNRC6C, TOP2B, TPD52L1, TPM1, TPM3, TPR, TRIM28, TRIR, TRMT1L, TRPS1, TRRAP, TTC3, TXNIP, UBN1, UBTF, UBXN7, UGCG, UHMK1, USP32, USP34, UTRN,
VAV3, VEZT, VPS13B, VPS4A, VPS51, WASL, WDR43, WDR6, WIPF1, XBP1, XKR6, XRCC3, YIPF4, ZKSCAN1, ZMYND11, ZNF106, ZNF207, ZNF217, ZNF407, ZNF592, ZNF644, ZNF736, ZNF804B

Down-regulated or lower (498):
VAPB, AREG, ATXN7, CLSTN2, POTEF, CCND1, KIF1B, VPS72, THEM4, SEMA3B, BTAF1, MAP2K5, COX4I1, HLCS, TIAM1, CAMK1D, ASH1L, DDX39B, UBE2G1, QSOX1, STX8, CHD8, PTPRF, MAST2, ACTG1,
PPP6R3, MARK2, EPB41, HCFC1, LAPTM4A, HDAC2, RPS20, NEBL, YWHAZ, THADA, ASPM, CGN, MZT2B, KCMF1, MTHFD1L, MED12L, DENR, CA4, GALNT6, ISG15, GSE1, NCOA3, RPL4, MECP2, TMEM245,
PLEKHA5, HIBADH, SIPA1L3, NECTIN2, RNF24, PITPNA, SYTL2, INPP4B, NR6A1, GIPC1, PPFIA1, SMARCA4, PIK3CB, TBCA, CAMKMT, CUL5, PATJ, CENPF, SLC20A2, TPX2, SFTPA2, KRT80, VTI1A, NUP107, NCOA2,
RCOR1, TEAD1, ZNF346, COX8A, FBXW7, TCF25, HSPA5, HDGFL3, RASSF3, HIPK3, RHOC, STAT1, SERPINA3, DDX27, SMYD3, MAPKAPK2, ZC3H18, MCU, GINM1, COP1, SPTLC2, SPIRE1, ATAD2, RPL10A, MAST4,
UBE2E1, SMCHD1, UBL4A, KIF2A, TFDP2, RUNX1, CDR2, NUMB, BMPR2, CAPN8, APP, SIDT1, ARMH3, ABTB2, BMP7, EMCN, VMP1, AZIN1, PMEPA1, VDAC1, CACNG4, CA12, PRAG1, ABCC3, NHP2,
WIPI1, PROC, HELZ, SLC38A10, TGFB1, GATAD2A, LARP4B, UBE2D2, FANCA, PPM1G, LDLRAD4, JARID2, PTK2, REV3L, RAB1A, GLYR1, UBC, TUBD1, TANC2, BMPR1A, RNGTT, EMP2, HDAC8, ERP44, ARIH1,
TMBIM6, ADGRV1, KDM5B, ITGB1, UEVLD, ZNF638, KDM5A, ASCC3, SENP6, HNRNPD, PRR11, PRKDC, PPP4R3A, MARCHF6, CEP135, MLEC, PPP1R13B, ZZZ3, CLASP1, DTNA, CLIC4, FOXK2, MGRN1, DSG2, HSP90AA1,
CYRIB, RPS10, RAB7A, MAPKAP1, MYO1E, HSP90AB1, MLXIP, LGALS3BP, ADARB1, NCBP3, IFI27, PDCD6, RBPMS, BTBD7, LIN7A, FBXO11, FBXO22, KPNA2, RBM39, DCAF5, MYH9, PDS5A, CCDC6, GSPT1, PPM1D,
ADAR, CWF19L1, UGDH, RFWD3, CYB561, UBR5, TCOF1, GTF2IRD1, APPBP2, MDM2, TFF1, UBA52, PKM, HERC6, LDHA, GNA14, CNOT6, TNPO2, MAP4K3, IGSF1, PPP6R2, PLXNA4, JPT1, PTPRE, CMSS1,
CASZ1, YWHAE, RAD21, NOC2L, ZMIZ1, VCL, TYW1B, ZRANB3, RACK1, PHF14, AGAP1, ARID1B, RNF168, FYCO1, SMURF1, PACS1, MEF2A, MTCL2, GCN1, RPS6KB1, KMT5B, VPS53, DLGAP5, GALNT10, PTPRS,
MMS22L, DSPP, SPAG9, SFPQ, ILF2, KYNU, SCCPDH, ARID4B, SMAD3, SKA2, SCD, RPS29, ATXN2, ZNRF1, TRERF1, EPRS1, CLTC, SRPK2, AKAP8L, NOTCH2, TAF4, MKI67, RPLP1, RPS3, SERINC3,
LRP10, SLC1A5, SLC16A6, MSI2, UBE2H, H1-10, RPS9, KNTC1, GEMIN5, NCAPD2, ADGRG6, SMG5, CD81, ZFHX3, DNAJC2, TOP1, SNRPD2, ABL1, PFN1, ZNF609, LMNB1, KIF4A, GFRA1, ESRP1, VRK1,
AP2M1, THSD4, SRGAP1, TJP2, PTRH2, CRK, RBFOX2, SLC6A4, SLC31A1, TLK2, FOXK1, SLC2A1, MBOAT7, SLC43A2, SH3BGRL, GOLGA3, SRSF3, ATP9A, KPNA4, PPA2, GMPS, UBE2D3, BSG, DDX56, ZNFX1,
B4GALT1, UBE2K, CTSD, BRD8, RPL32, FLNA, LY6E, UBL3, RMND5B, GFOD2, ST8SIA6, SEC11A, EIF5AL1, BCL2, SORT1, KIF11, SRRM1, GNPDA1, DAAM1, RBM47, MAP4K4, MARK3, UBE2N, CENPP, HEXA,
SLC3A2, SRSF4, RPL30, MICU1, RCC1, CCDC85C, INO80, ARHGAP11B, NUP205, CDPF1, FBH1, BAZ1A, RMND1, CHURC1, PAPSS2, SERINC5, KLHDC4, MYO5C, SPRED2, MYH14, SND1, AP1S1, APBB2, EIF4G1, BRD4,
SKIL, MED27, NBPF19, MAP4, RPL28, ERBIN, NFATC2IP, MAML3, SMG7, RPN1, SLC9A7, SMG6, PIP4K2A, PTPRA, PCNX2, ZMYND8, EZR, ABHD18, PTPN4, RAB6A, CLIP1, TBL1XR1, FANCI, PLCB1, CUL1,
AVL9, APLP2, DIP2B, CBFA2T3, WDPCP, TBC1D22A, TRIO, RPS17, IL13RA1, CASK, CKAP5, CUL3, ARFGEF3, PARD3, MYO1B, RNF213, GNA12, NUP210, ADCY9, GNAQ, GDI2, HNRNPF, RPS11, DLG1, NCKAP1,
CFAP44, USP3, PHLPP2, TCF7L2, ARL15, IQGAP1, HIVEP3, ADGRL1, CCSER1, TOM1L2, IFI6, BIRC6, JMJD1C, SIK3, HECTD4, CDK13, METTL15, PNPT1, RAD51B, VGLL4, MRTFA, SLC4A7, HNRNPC, PUS7, USP6NL,
CBL, PBX1, DYRK1A, PPP1R14B, CSNK1A1, PNKD, DDB2, TRIM33, KTN1, IGF1R, GTF3C1, COL4A5, CTBP2, DYNC1H1, TGFB2, JUP, HM13, RNF111, CPA6, SAMD1, APOD, EIF2AK2, PDIA4, CCNF, CERS4,
ZFR, RPL29, PPM1E, PSEN1, RPS12, ABCA12, ZNF718, GATAD2B, CALM2, UIMC1, MAP3K1, NRP1, PTGES3, MIDEAS, ERRFI1, TUBA1B, GPSM2, SEPTIN9, WARS1, SUPT16H, RREB1, CCT3, SUMF2
